Organism: Homo sapiens
Source: Enrichr library LINCS L1000 Chem Pert
Set type: genes differentially expressed after treatment with a drug or compound
Resource: https://clue.io/

Up-regulated or higher (29):
ABCE1, ADH5, AKR1C2, C5, CBLL1, CCL25, CCND2, CDH3, CEP104, DYNC1LI2, EPN2, FRS3, HESX1, IL22RA1, L1CAM, LAMB4, MCOLN1, OPRM1, OR10J1, PLXNA1, RFX1, RNASEH2A, RPL18, RREB1, SIKE1,
SLC26A1, SLC38A6, SLC3A2, TMT1A

Down-regulated or lower (14):
- ADAMTS7 (ADAM metallopeptidase with thrombospondin type 1 motif 7)
- ATP2B1 (ATPase plasma membrane Ca2+ transporting 1)
- CNMD (chondromodulin)
- CXCR4 (C-X-C motif chemokine receptor 4)
- DCTN3 (dynactin subunit 3)
- EFCAB11 (EF-hand calcium binding domain 11)
- EIF1AX (eukaryotic translation initiation factor 1A X-linked)
- EPAS1 (endothelial PAS domain protein 1)
- FAT1 (FAT atypical cadherin 1)
- KCNJ12 (potassium inwardly rectifying channel subfamily J member 12)
- KDR (kinase insert domain receptor)
- NTRK2 (neurotrophic receptor tyrosine kinase 2)
- SRCAP (Snf2 related CREBBP activator protein)
- ZZEF1 (zinc finger ZZ-type and EF-hand domain containing 1)

Gene set: CPC012 HT29 6H-BRD-K00486725-10.0
